Organism: Mus musculus
Source: Enrichr library Disease Perturbations from GEO
Set type: genes differentially expressed in disease samples or models against controls
Resource: http://www.ncbi.nlm.nih.gov/geo/

Up-regulated or higher (325):
Hspa8, Mt1, Sbds, Rps3, Mypop, Rpl27a-ps4, Rsph1, Abcc3, Eif4a3, Reg3g, Fkbp5, Sec11a, Srpra, Kng1, Cyb561, Lgals9, Tmem176b, Pus1, H13, Tmem259, Txn1, Sidt2, Vamp8, Gng5, Mt3,
Znhit2, Sumo3, Igkv4-68, Ptp4a1, Rplp0, Gabarap, Tbc1d15, Timm17b, Dpcd, Azin1, Rpl18, Dnajb9, Gadd45g, Cyp4a12b, Polr2l, Rpl34, Zfand6, Rps15a, Ppib, Rpl37a, Tmem131, P2rx4, Selenos, Ndufa7, Hsp90b1,
Dmbt1, Rbm3, Eif3j1, Hspa5, Rps2, Manf, Saraf, Map1lc3b, Ifitm3, Prss1l, Scarb1, Ppp6r3, Stat3, Fah, Pnliprp2, Ly6e, Wbp1l, Pcbp1, Polr2m, Tbrg1, Cmtm7, Mnat1, Tomm34, Slc3a2, Edem2,
Prom1, Rab5if, Smoc1, Htt, Sephs2, Egln2, Cd24a, Ifrd2, Rps25, B4galnt1, Trmt2a, Rbm17, Gm9292, Stat5a, Plcb1, Psma6, Ehmt2, Lrrc59, Nadk, Acot1, H1f0, Hcn3, Selenof, Rps17, Larp1,
Rps16-ps2, LOC67527, Traf2, AI506816, Pcyox1, Pdk4, Rpl36, Nrbp2, Ndufb5, Morf4l2, Rps28, Slc39a8, Fth1, Gm10845, Rps11, Rpl22l1, Slc6a13, Xbp1, Rpl21, Gm6570, Arfip2, Por, Pla2g12a, Hspd1, Muc1, Idh1,
Tmed3, Lypla2, Vps51, Zfp94, Surf4, Klk1, Ddit4, Nudt4, Itch, Gorasp2, Ndrg1, Litaf, Timm23, Tob1, Gcdh, LOC100043921, Tmod3, Klk1b5, Reg3a, Dolpp1, Igf1, Klk1b21, Mrpl51, Cyb5a, Gabarapl1,
Mia2, Zfp706, Rap1gap, Reg3b, Ubb, LOC674800, Rpl7, Morf4l1, Bzw2, Ech1, U90926, Rps19, Col7a1, Rab9, Dnajc10, Ggh, Copz2, Lrp10, Sct, Adcy6, Rpl6, Nop10, Lifr, Plk3, Cyp2c39,
Gm4983, Polm, Banf1, Ivns1abp, Sel1l, Sox13, Ahcy, Rps6, Slc39a4, Pdcd4, B4galt1, Rnasek, Pla2g4f, Ssr3, Naca, Rpl23a, Rpl3, Galr3, Akr1c13, Ginm1, Actg1, Fgl2, Golga4, P4hb, Gm15772,
Mcfd2, Brk1, Sec61a1, Atp5if1, Ptma, Serpina10, Vars1, Pold2, Zfp36, Sypl1, Erdr1x, Gstt2, Cirbp, Rps18-ps6, Krtcap2, Serpina1c, Sprr1b, Flot1, Tmem165, Pcdha12, Reg2, Sat1, Nek7, Dscaml1, Tgfb1i1,
Btf3, Cog6, Erh, Fkbp8, Plxnb2, Ndfip1, Pla2g1b, Rps24, Clu, Rps23, Ang, Lemd2, Rpl13, Errfi1, Stk40, Rps26, Lpp, Mrps18b, Serinc3, C4a, Pabpc1, Ppdpf, Itih4, Hadhb, Hap1,
1810009J06Rik, Rnf167, Rab11fip5, Llgl2, Itm2c, Rela, Klk1b11, Rps27rt, Ptger3, Ociad1, Adrb1, Lrg1, Nupr1, Dnaaf10, Cuzd1, Atg13, Qdpr, Jtb, Rps5, Hk1, Rps27a, Slc25a17, Mt2, Rps3a1, Gclc,
Chmp4b, Ctdsp2, Hgfac, Ctsl, Rab3d, Rpl19, Vmp1, Serpinb6a, Ell2, Dap, Hdac7, Gm11353, Rhou, Klk1b1, Psma3, Eif3m, Cp, Ankrd10, Gpam, Retreg1, Cebpd, Atp13a2, Pofut2, Rpl37, Srsf6,
Mrpl52, Sesn1, Ldha, Wars1, Rps7, Gpr162, Rplp1, Rnase4, Btg2, Mzt2, Pigr, Rpl10a, Klk1b22, Rpl8, Atp1b3, Epn1, Gnmt, Cd14, Tceal9, Elf3, Prdx1, Pdha1, Hint1, Krt18

Down-regulated or lower (275):
Psph, Cst3, Lyz2, Txnip, Gm10221, Ahnak, Fkbp2, C1qa, H2-D1, Erg28, Tbxa2r, Ggnbp1, Retn, C1qc, Slc25a39, LOC100044627, Psat1, Jarid2, Cd164, Prcc, Aass, Ubc, Tmem234, Tent5c, Fabp4,
Zg16, Ndufa3, Col6a2, H2-K1, Gamt, Smpdl3a, Aldh7a1, Ybx1, Hp, Ins1, Gas6, Snx3, C3, Il27ra, Rpl7a, Mid1ip1, H2-Eb1, Ugdh, Man2a1, Jund, Ctss, Acta2, Shmt2, LOC100046359, Chchd10,
Rpl41, Plac9, Nab1, Pabpc4, MARC2, Tff2, Scd1, Ywhaz, Cidec, Ins2, Matk, Eif1, Fbln2, Hadh, Igkv4-58, Ghr, Ppia, Tmed10, Igf2bp2, Pltp, Try10, Fkbp4, Igkv6-23, Amy2a4, Nomo1,
Cpe, Copb2, Snd1, Actb, Bckdk, Prss2, Tmem223, Sprr2e, Ero1b, Ndufa5, Ppp2r1a, Gpx3, Ighv7-2, Tram1, Itpk1, H2az1, Pim3, Sh3bgrl, Tuba1c, Ca3, Clps, Gnas, Eif4a2, Serping1, Ndufb8,
Gapdh, Rarres2, Ogdh, Mpp1, Grcc10, Mthfd2, Dusp1, Adipoq, Plk2, Cyc1, Hdgf, Limk1, Ctrb1, Ifrd1, Uqcrq, Lrp1, Atp5c1-ps, Gstp1, Nnt, Hamp, Anxa2, Cyp21a1, Klk1b26, Tax1bp3, Itm2b,
Naxe, Spp1, Try5, Eid1, Micos10, Cel, Hspa1a, Rnase1, Yipf4, Ap3d1, Trim43b, Hba-a1, Igkv4-91, Cebpa, Ctrl, Bsg, Serpinh1, Col6a1, Add1, Sft2d1, Sptbn1, Acaa2, GM19491, Tmem160, H2-Q7,
Csde1, Asns, Tmem119, Cd81, Cyp2e1, H2-T18, Lgals1, Ctsd, H2bc4, Usf2, Gstm2, Cat, Igfbp6, Laptm5, Enpp2, Tmem97, Pnliprp1, Rabac1, Rex1bd, Napa, Igkv4-72, Uqcrh, 2310061I04Rik, Fn1, Ubap1,
Mcl1, Mc3r, Aldoa, Dbi, Dusp2, Ugt1a10, Gstt1, Vtn, Crip1, Myadm, Npc2, Ifi27l2a, Atp5po, Sycn, Laptm4a, Mef2d, Ftl1-ps2, Rnf5, Txnrd3, S100a11, Lamp1, Cckar, Eef2, Gsn, Dcn,
Dynll2, Tmem59, Chchd3, BC017643, Tuba1b, Mrpl3, Amy2a5, Rfc2, S100a6, Krtap3-1, Cilp2, Cav1, Sprr2i, Pld2, Cfd, Hba-a2, Edem1, Sparc, Rnf141, Rps10, Iars1, Adh5, Tle5, Hspa1b, Gstm1,
Apoe, Igkc, Akr1a1, B2m, Apip, Oaz1-ps, Slc38a5, Tmsb4x, Zc3h3, H6pd, Hdlbp, Dsp, Ddost, Gnai2, Lpl, Ptms, Cela1, Scd2, Cd74, Ergic3, Clic4, Ccnd3, Chchd7, Rpl5, Anapc13,
Wbp1, Col3a1, Igkv4-70, Reep5, Atp6v0e2, Prss3b, Cela2a, Bgn, Chpt1, Pccb, Cd37, Ly6c1, Tpt1, Adgrd1, Col6a3, Csf1r-ps, Reg1, Plpp3, Serp1, Klk1b9, Gatm, Tmsb10, Pcbp2, Med27, Eng

Gene set: Cystic Fibrosis C0010674 mouse GSE769 sample 428
Study: GSE769
